Organism: Homo sapiens
Source: Enrichr library MCF7 Perturbations from GEO
Set type: genes differentially expressed in MCF7 cells after a perturbation
Resource: http://www.ncbi.nlm.nih.gov/geo/

Up-regulated or higher (295):
CDKN1A, SMCHD1, MIR1302-6, PIGV, PPP6C, TMEM205, TTTY23B, PARP10, UBAC2, TRPM6, RPL41, IGFBP5, TP53BP2, SHFL, UGT1A9, ZAR1, ACTA2, MLKL, PPP1CC, OXER1, FDXACB1, EMILIN2, TRIM16L, CDC20, MX1,
PUF60, DIS3, SQSTM1, MIR298, FAAP100, MAPK13, UROS, AKR7A2, CBR3, TXNIP, PMP22, CEBPB, GLRX5, EML3, TMEM268, MRPL23, BTBD2, MIR23B, ADAMTS4, FCN1, SAFB, CIB4, MYG1, IFI27, PTCHD1,
MAP7D2, NDUFS7, LRMDA, GPER1, ATOX1, EBPL, RBMXL3, CT45A6, NOTO, PRDM4, SRSF9, H2AC20, MIR1256, BSN, NDUFB7, RPL13AP5, KRT23, ZFP28, VARS2, HERC6, SPNS1, CCDC92, GNG12, ATG7, PROX2,
TBATA, SDHAF2, GTPBP6, FBXO33, LHFPL2, IRX4, UBE2L6, FTH1P3, UPK3BL1, MIF4GD, MIF, FRA10AC1, SNORD1B, GATA1, ATP6AP1, RPL18A, SNHG10, KRT75, POM121C, BRI3, CA4, NHERF1, ASCC2, PARP14, CES1P1,
ISG15, OR13C5, F11R, ZNF521, TP53I13, EMCN, CALML3-AS1, NOP53, PLSCR1, OAS1, MISO1, SUDS3, BCKDHA, ACAT1, RRP36, PIK3R2, MIR924HG, GLG1, C20orf181, DNAJC17, LINC02694, OR6C2, SLC2A8, OCLM, ATP6V1E1,
IFI35, PRIM2, FTL, CYP24A1, LRRC26, CRB1, FAM224A, LOC727924, PPFIBP2, IQGAP3, FMO9P, RNASET2, IFITM1, ECI1, ADAP2, RPS5, PSMB10, MSRB2, RNPEP, PNPLA7, ZNF71, CCND1, RPL30, DEFA1, PDGFC,
IFITM3, LRP3, COL3A1, POU3F4, RBMY1F, MBD3L4, ZNF777, GCHFR, ART3, RPL18, GNG11, RIBC2, IFITM2, HDAC1, SYT11, PPID, EIF2B5, GDPGP1, GSDMA, NENF, HINT1, REXO4, MIR1224, NOD2, PLEKHF1,
GABRR2, FBXO6, FITM2, LOC100128651, MESD, COL5A3, NODAL, ECHDC3, AURKAIP1, FTH1, SP110, GADD45G, MIR638, RPS2, TMEM37, SNHG4, IFI6, GSG1L, CYP4F30P, SLC9C2, SPRYD3, RPS27, CLDN2, IFIT1, RENBP,
HTN1, EIF4E1B, TAP1, RACK1, PHGDH, COX8A, MRFAP1, TMEM160, CCSER1, LOC731157, CDC37, SNHG32, DHRS13, IFIH1, BST2, USP18, LINC02875, HERC5, MIR130B, RPS19, CNTF, MIR548Q, PARP9, SLITRK6, NPW,
EHD1, ZBTB3, GPRC5B, H2AC25, GLIS1, C3orf22, NEUROD4, ADH1A, LRCH2, RAB17, TST, HELZ2, VHLL, ARL2BP, ZNF467, MIR486-1, GNG8, STAT1, LINC00382, RPS15, RITA1, TMEM256, CEP126, PIPSL, SOWAHB,
GARIN3, CLDN3, HSPB1, BMP7, CIB1, CAPN6, OR1K1, GTF2IRD2B, NDUFC2, KRTCAP2, H1-2, ASCL2, TEX29, EEF2, PPP3CA-DT, PTBP1, MAT2B, CAMK1G, SEMG1, SAMD9, ANXA2P2, DNM1P35, PARP12, SPIB, NXN,
SLC33A2, MYT1, CARM1, GHRH, MAN2B2, MIR548H4, COX15, ARL2, FAM24A, IRF9, TXNRD1, RPS25, CD81, ADM, TOB1, CXADRP3, DDX60L, ENPP5, INAFM1, TACSTD2

Down-regulated or lower (305):
ABHD4, ACP2, ACSF2, ACTL6A, ADAMTSL5, ADPRM, AIG1, AKAP8, AMH, ANO8, ANXA1, AOC4P, ARHGDIB, ARHGEF10, ARL16, ARRDC1, AVPR1A, BARD1, BCL3, BCYRN1, BFAR, BLMH, BLZF1, BMS1P1, BNIP2,
BRICD5, BRSK2, BTBD9, CAMK2N1, CAMKK2, CAVIN1, CCDC112, CCDC120, CCDC42, CCDC83, CCDC97, CCNA1, CDC42SE1, CDH5, CDS1, CEBPD, CENPT, CEP350, CHAMP1, CHRNA10, CHRNA5, CLCF1, CNOT12, CNOT3, CNST,
COPG2, CORO1A, CRIP3, CRTC2, CTPS1, CTSK, CYBB, DCAF15, DDIAS, DDX51, DGCR8, DGKQ, DHX38, DIPK2A, DMC1, DMWD, DOCK5, DOCK8, DOK7, DUSP19, DUSP5, DVL3, EARS2, EDN1, EGR1,
EP300, EPC1, EPHA2, EPOP, FAM107B, FAM222B, FBXO42, FHIP2B, FICD, FKBP14, FXYD4, GABBR2, GATAD2B, GLYATL2, GMIP, GORASP1, GPR37, GRHPR, H19, HACD1, HAPSTR1, HASPIN, HNRNPA0, HOOK1, HOXC13,
HPDL, HSH2D, HSPH1, IFNK, IL17RD, INPP5E, INTS11, IQGAP1, IRX2, ISG20L2, ITGA2, ITGAV, ITGB1BP1, ITPK1-AS1, ITPKC, JAKMIP2, KAT6A, KCTD13, KIDINS220, KIFC1, KISS1, KLF6, KRT13, L1CAM, LDLRAP1,
LENG9, LGALS1, LMOD3, LOC100128288, LOC100131107, LOC113230, LOC644936, LOC729950, LOXL1, LRRC37BP1, LRRFIP1, MAGT1, MALL, MAPRE3, MARCKSL1, MATN3, MBD4, MBOAT7, MGLL, MICAL1, MIR497, MIR874, MIX23, MLF2, MRPL1,
MRTFB, MT1X, MYBBP1A, NEMF, NOC3L, NPAT, NSMCE3, NT5E, NTN4, NYX, OAZ2, OSBPL7, PAPSS2, PAQR7, PARP15, PARP2, PBX1, PCGF1, PCGF2, PCNX3, PDE2A, PFKL, PGF, PGM5-AS1, PHAF1,
PHLDA1, PHTF1, PISD, PITPNM1, PKM, PLCD3, PLEKHB2, PLEKHN1, PLEKHS1, PLK2, PLPPR2, PLXNB3, PNMA1, PNN, PPP1R12C, PPP1R2, PRMT2IP, PRRC2C, PSMD11, PSMD3, PSME3, PTRH2, PUDP, PUSL1, PYGL,
PYM1, RAD9A, RASEF, RASIP1, RC3H2, RCE1, RDH13, RGS16, RINL, RNA18S5, RNA28S5, RNASEH1, RPH3AL, SAMD1, SAMD4B, SAPCD2, SELENOW, SEMA5A, SERINC2, SERPINB5, SETD1A, SETD6, SFXN5, SLC29A2, SLC31A1,
SLC67A1-AS, SLC71A3P, SNAR-A1, SNORA25, SNORA61, SNORA70, SNORD12C, SNORD50A, SNORD99, SORCS2, SPINDOC, SPRR2G, SRGAP1, SRPX, ST3GAL4, STK39, STRA6, STX1A, STXBP3, TAF5, TANC1, TARS1, TDP1, TDRD1, TECPR1,
TENT2, TGFBI, TICAM2, TIMM9, TIMP3, TMEM106A, TMEM17, TMEM214, TMEM39B, TMEM88, TNFAIP1, TNFRSF21, TOR3A, TPM4, TRAFD1, TRAPPC14, TRIM47, TSGA10IP, TSR1, TTC17, TUBB4B, TUBB6, TUSC2, TYMS, UBALD1,
UBAP2, UBAP2L, UCHL3, UPK2, UQCRC1, USP49, WDR26, WDR73, WDR82, XPNPEP3, XTBD1, YAE1, YIPF6, YWHAE, ZBTB21, ZFP36, ZIC4, ZNF148, ZNF324, ZNF394, ZNF547, ZNF561, ZNF562, ZNF564, ZNF575,
ZNF579, ZNF609, ZNF738, ZNF786, ZNG1E

Gene list: siPBX1 treated with DMSO GSE28006 mcf7:488
Study: GSE28006
